# CPC013 HEPG2 6H-BRD-K33164466-10.0

Organism: Homo sapiens
Source: Enrichr library LINCS L1000 Chem Pert
Set type: genes differentially expressed after treatment with a drug or compound
Resource: https://clue.io/

Up-regulated or higher (91):
- ZSCAN16 (zinc finger and SCAN domain containing 16)
- ACTB (actin beta)
- ANGPT2 (angiopoietin 2)
- ABI2 (abl interactor 2)
- CREM (cAMP responsive element modulator)
- ANK2 (ankyrin 2)
- DOP1A (DOP1 leucine zipper like protein A)
- ZPBP (zona pellucida binding protein)
- ZNRF4 (zinc and ring finger 4)
- HFE (homeostatic iron regulator)
- ZSCAN12 (zinc finger and SCAN domain containing 12)
- HEBP2 (heme binding protein 2)
- ZC2HC1C (zinc finger C2HC-type containing 1C)
- HTRA2 (HtrA serine peptidase 2)
- API5 (apoptosis inhibitor 5)
- FAM215A (family with sequence similarity 215 member A)
- CPM (carboxypeptidase M)
- ZNF839 (zinc finger protein 839)
- BOP1 (BOP1 ribosomal biogenesis factor)
- CPEB3 (cytoplasmic polyadenylation element binding protein 3)
- PSMB1 (proteasome 20S subunit beta 1)
- SPAG4 (sperm associated antigen 4)
- CYP4F2 (cytochrome P450 family 4 subfamily F member 2)
- ZZEF1 (zinc finger ZZ-type and EF-hand domain containing 1)
- GADD45GIP1 (GADD45G interacting protein 1)
- CACFD1 (calcium channel flower domain containing 1)
- ZP2 (zona pellucida glycoprotein 2)
- DOCK9 (dedicator of cytokinesis 9)
- ELOC (elongin C)
- ZDHHC6 (zDHHC palmitoyltransferase 6)
- GRTP1 (growth hormone regulated TBC protein 1)
- TM9SF3 (transmembrane 9 superfamily member 3)
- GPRASP3 (G protein-coupled receptor associated sorting protein family member 3)
- AMZ2 (archaelysin family metallopeptidase 2)
- CCND3 (cyclin D3)
- ETS2 (ETS proto-oncogene 2, transcription factor)
- CLN3 (CLN3 lysosomal/endosomal transmembrane protein, battenin)
- HTR3A (5-hydroxytryptamine receptor 3A)
- ANAPC5 (anaphase promoting complex subunit 5)
- ZBTB3 (zinc finger and BTB domain containing 3)
- LAGE3 (L antigen family member 3)
- FKBP15 (FKBP prolyl isomerase family member 15)
- EML3 (EMAP like 3)
- CNTNAP2 (contactin associated protein 2)
- NOS3 (nitric oxide synthase 3)
- ALDH6A1 (aldehyde dehydrogenase 6 family member A1)
- ZYX (zyxin)
- C6orf47 (chromosome 6 open reading frame 47)
- TIMELESS (timeless circadian regulator)
- ADAMTS8 (ADAM metallopeptidase with thrombospondin type 1 motif 8)
- AKR1C1 (aldo-keto reductase family 1 member C1)
- AAK1 (AP2 associated kinase 1)
- DDX17 (DEAD-box helicase 17)
- ZRSR2 (zinc finger CCCH-type, RNA binding motif and serine/arginine rich 2)
- CXCR3 (C-X-C motif chemokine receptor 3)
- FPGS (folylpolyglutamate synthase)
- ALG12 (ALG12 alpha-1,6-mannosyltransferase)
- BNC2 (basonuclin zinc finger protein 2)
- CXCL5 (C-X-C motif chemokine ligand 5)
- SPR (sepiapterin reductase)
- ZNF84 (zinc finger protein 84)
- ATF6 (activating transcription factor 6)
- KLF3-AS1 (KLF3 antisense RNA 1)
- AOAH (acyloxyacyl hydrolase)
- ABCA1 (ATP binding cassette subfamily A member 1)
- CLOCK (clock circadian regulator)
- CYP2R1 (cytochrome P450 family 2 subfamily R member 1)
- ZNF93 (zinc finger protein 93)
- GCAT (glycine C-acetyltransferase)
- SNHG20 (small nucleolar RNA host gene 20)
- HCK (HCK proto-oncogene, Src family tyrosine kinase)
- GABRG2 (gamma-aminobutyric acid type A receptor subunit gamma2)
- HSPA1A (heat shock protein family A (Hsp70) member 1A)
- LINC00472 (long independently transcribed non-coding RNA 472)
- PLEKHH3 (pleckstrin homology, MyTH4 and FERM domain containing H3)
- EDA (ectodysplasin A)
- COL19A1 (collagen type XIX alpha 1 chain)
- APEH (acylaminoacyl-peptide hydrolase)
- GATA3 (GATA binding protein 3)
- CPNE6 (copine 6)
- ZNHIT1 (zinc finger HIT-type containing 1)
- ARFRP1 (ARF related protein 1)
- ARMC9 (armadillo repeat containing 9)
- ACSL5 (acyl-CoA synthetase long chain family member 5)
- TICAM1 (TIR domain containing adaptor molecule 1)
- POLR1HASP (POLR1H antisense, pseudogene)
- CASKIN2 (CASK interacting protein 2)
- CALD1 (caldesmon 1)
- ERAP1 (endoplasmic reticulum aminopeptidase 1)
- ADI1 (acireductone dioxygenase 1)
- PSMA7 (proteasome 20S subunit alpha 7)

Down-regulated or lower (88):
- ABCA5 (ATP binding cassette subfamily A member 5)
- ACO2 (aconitase 2)
- ADRB3 (adrenoceptor beta 3)
- ALMS1 (ALMS1 centrosome and basal body associated protein)
- ALOX5AP (arachidonate 5-lipoxygenase activating protein)
- ANK1 (ankyrin 1)
- ARFGAP1 (ARF GTPase activating protein 1)
- BAG3 (BAG cochaperone 3)
- BBIP1 (BBSome interacting protein 1)
- BICD2 (BICD cargo adaptor 2)
- C2CD2L (C2CD2 like)
- CADM4 (cell adhesion molecule 4)
- CAPN10 (calpain 10)
- CAPN9 (calpain 9)
- CD80 (CD80 molecule)
- CFLAR (CASP8 and FADD like apoptosis regulator)
- COIL (coilin)
- COL11A1 (collagen type XI alpha 1 chain)
- COL4A3 (collagen type IV alpha 3 chain)
- COL6A2 (collagen type VI alpha 2 chain)
- COX7C (cytochrome c oxidase subunit 7C)
- CPOX (coproporphyrinogen oxidase)
- CR2 (complement C3d receptor 2)
- CTNND1 (catenin delta 1)
- CYP2E1 (cytochrome P450 family 2 subfamily E member 1)
- CYP4A11 (cytochrome P450 family 4 subfamily A member 11)
- DECR2 (2,4-dienoyl-CoA reductase 2)
- DNAH6 (dynein axonemal heavy chain 6)
- DNAJC22 (DnaJ heat shock protein family (Hsp40) member C22)
- EED (embryonic ectoderm development)
- EIF4EBP1 (eukaryotic translation initiation factor 4E binding protein 1)
- EIF5B (eukaryotic translation initiation factor 5B)
- EPHA7 (EPH receptor A7)
- FIS1 (fission, mitochondrial 1)
- GALR2 (galanin receptor 2)
- HOMER3 (homer scaffold protein 3)
- HTR1D (5-hydroxytryptamine receptor 1D)
- HTT (huntingtin)
- HUWE1 (HECT, UBA and WWE domain containing E3 ubiquitin protein ligase 1)
- ICAM3 (intercellular adhesion molecule 3)
- ICOS (inducible T cell costimulator)
- IDH3A (isocitrate dehydrogenase (NAD(+)) 3 catalytic subunit alpha)
- IDS (iduronate 2-sulfatase)
- IFRD2 (interferon related developmental regulator 2)
- IFT74 (intraflagellar transport 74)
- INTS9 (integrator complex subunit 9)
- ITGA8 (integrin subunit alpha 8)
- ITGAE (integrin subunit alpha E)
- KCNMA1 (potassium calcium-activated channel subfamily M alpha 1)
- KRT8P12 (keratin 8 pseudogene 12)
- KYAT3 (kynurenine aminotransferase 3)
- LAMP5 (lysosome associated membrane protein 5)
- MMP2 (matrix metallopeptidase 2)
- MPZL1 (myelin protein zero like 1)
- MRM1 (mitochondrial rRNA methyltransferase 1)
- NFATC4 (nuclear factor of activated T cells 4)
- NPAS2 (neuronal PAS domain protein 2)
- NQO2 (N-ribosyldihydronicotinamide:quinone dehydrogenase 2)
- NR0B1 (nuclear receptor subfamily 0 group B member 1)
- NR0B2 (nuclear receptor subfamily 0 group B member 2)
- NR4A3 (nuclear receptor subfamily 4 group A member 3)
- NRSN2 (neurensin 2)
- OR10J1 (olfactory receptor family 10 subfamily J member 1)
- P2RY14 (purinergic receptor P2Y14)
- P2RY2 (purinergic receptor P2Y2)
- PCNA (proliferating cell nuclear antigen)
- PDE3B (phosphodiesterase 3B)
- POLG2 (DNA polymerase gamma 2, accessory subunit)
- PPP1R15A (protein phosphatase 1 regulatory subunit 15A)
- PPP2R3C (protein phosphatase 2 regulatory subunit B''gamma)
- PRDX3 (peroxiredoxin 3)
- PSMB1 (proteasome 20S subunit beta 1)
- PTPRC (protein tyrosine phosphatase receptor type C)
- PURA (purine rich element binding protein A)
- RABIF (RAB interacting factor)
- RBCK1 (RANBP2-type and C3HC4-type zinc finger containing 1)
- RENBP (renin binding protein)
- RIMS2 (regulating synaptic membrane exocytosis 2)
- RNASEH2A (ribonuclease H2 subunit A)
- RPL18 (ribosomal protein L18)
- SCCPDH (saccharopine dehydrogenase (putative))
- SGCB (sarcoglycan beta)
- SKP1 (S-phase kinase associated protein 1)
- SLC29A1 (solute carrier family 29 member 1 (Augustine blood group))
- TBC1D1 (TBC1 domain family member 1)
- TRMT5 (tRNA methyltransferase 5)
- ZNF443 (zinc finger protein 443)
- ZNF83 (zinc finger protein 83)
